Gene list: CC-930
Species: Homo sapiens
Database: Enrichr library LINCS L1000 Chem Pert Consensus Sigs
Set type: genes differentially expressed after treatment with a drug or compound
Resource: https://maayanlab.cloud/sigcom-lincs/#/Download

Up-regulated or higher (248):
ABCC1, ABCC4, ABCC5, ACOX2, ADA2, ADD2, ADH1B, ADH1C, ADIRF, ADM, AHSP, AKAP12, AKR1B1, ALCAM, ALDH1A1, ANXA2, AOC3, AOX1, APOBEC3G, APOC1, APOL3, ARHGAP29, ARNT2, ATOX1, ATP6V0E2,
AXL, AZGP1, BLVRB, BMP4, BPHL, C1S, C7, CA2, CAPG, CASP2, CASP8, CAV1, CCL19, CCL5, CCNB1, CCNF, CD200, CD36, CD40, CD48, CD52, CDC25B, CDC42EP3, CEMIP, CEP68,
CFD, CHIT1, CPOX, CR2, CRYBG1, CSGALNACT1, CSRP2, CSTA, CTSH, CXCL12, CXCL13, CXCL9, CYCS, DAXX, DCN, DCXR, DHCR24, DHRS3, DHTKD1, DIAPH2, DKK3, DNAJA3, DPYD, DPYSL3, DUT,
ECHDC3, EEF1A2, EIF1AY, EIF2AK1, EIF2S3, EIF5A, EMX2, ENPP2, EPHA2, EPS8, ERBIN, ESD, FGFR1, FGFR2, FHL1, FHOD3, FIS1, FKBP1B, FKBP4, FOXF1, FSTL1, FTH1, FZD6, GALNT6, GBE1,
GDF15, GIMAP6, GJA1, GMPR, GNAI1, GNPTAB, GPI, GREM1, GSTO1, GTSE1, GZMA, GZMK, HES1, HLA-DOB, HLTF, HMGCS2, HMGN2, HSD17B6, HSPA4, ID1, IFITM3, IGFBP6, IL33, IRF8, ITGA3,
ITGB1BP1, JCHAIN, KDM5D, KIF20A, KLK2, KLK3, L1CAM, LAMA4, LGALS1, LGALS2, LPAR6, LUM, LXN, MAPKAPK3, MCUB, MDFIC, METRN, MME, MOSPD1, MOXD1, MPHOSPH8, MPO, MS4A1, MSMB, MSMO1,
MSN, MYLK, NBEA, NDC80, NDN, NDNF, NDRG3, NELL2, NFE2L3, NKX3-1, NME4, NMT2, NR2F1, NUP37, NUSAP1, NVL, ORC1, ORM1, P3H2, PAGE4, PAN2, PCLO, PEA15, PHF20, PKP4,
PLA1A, PLAC8, PLEKHF2, PLPP3, PLXNB2, PLXNC1, POLG2, POLR2I, POLR2L, PPDPF, PPOX, PRDX2, PRDX4, PRKAR2B, PRKCA, PSG5, PSIP1, PSMA2, PSMB9, PSME1, PTTG1, RAB11FIP2, RAB3B, RALB, RCBTB1,
RECK, RIPOR2, RNH1, ROBO1, RPS4Y1, RPS5, RRAS2, RRM2, S100A7, SCN3A, SERPINB9, SH3BGRL, SLC14A1, SLC6A8, SOD2, SPARC, SRC, STC1, SULT1C2, SYNPO, TBC1D9, TBL1XR1, TGM2, TIMP1, TMEM14B,
TMEM158, TMPRSS2, TMSB15A, TMX4, TNFAIP8, TNIP1, TNS3, TRIB2, TRPC1, TSPAN31, TUBB2A, UBE2C, USP7, USP9Y, WDR13, WIF1, ZBED5, ZCCHC24, ZEB1, ZFPM2, ZKSCAN1, ZMYM3, ZNF467

Down-regulated or lower (246):
ABCG1, ADAM8, ADORA3, AFP, AGAP1, AGT, AKAP7, ALOX5AP, AMDHD2, ANO1, APBB2, AQP3, AREG, ARHGEF2, ARPC5L, ASS1, ATF3, ATP6V1G1, AZU1, BBOX1, BIK, BSPRY, BTG1, BTG2, C3AR1,
CARMIL1, CASP7, CCL13, CCL8, CCR1, CDC45, CDH11, CDH15, CEACAM6, CFAP20, CHD7, CHN2, CHRNA1, CHST1, CLCA1, CLDN3, CLDN7, COBL, CRABP1, CREM, CRISP3, CRY1, CRYAB, CTSV, CXCL14,
CXCL5, CXCL8, CYP26B1, DDX21, DEPTOR, DLK1, DNAJC12, DNMT3A, DOK5, DSC2, DSG3, EAPP, EEIG1, EFNB2, EMP1, ENDOD1, ESR1, EYA2, F13A1, F3, FABP3, FABP7, FCGBP, FCGR2A, FGFBP1,
FGFR4, FHOD1, FOLR2, FOSB, FOXG1, GABRP, GALNT1, GALNT2, GAS1, GATAD2A, GNA15, GNAQ, GOLPH3, GRIA2, HAS1, HOXC6, HRH1, HS3ST2, HSPA1A, ICAM2, IFI27, IFI44, IFI44L, IFIT1, IL17RB,
IL1RN, ISG15, ITM2A, KDM6B, KDSR, KLF6, KLHL21, KLHL24, KLK10, KRT16, KRT17, KRT19, KRT23, LAMC2, LAPTM4B, LCN2, LGR4, LGR5, LPL, LRIG1, MAP1LC3B, MAP7, MARCO, MAST4, MCOLN1,
MEIS1, MGP, MLC1, MSX1, MT1X, MUC16, MX1, NCF4, NDRG2, NEFM, NFAT5, NFATC3, NFATC4, NKX2-2, NMNAT2, NPIPA1, NRIP3, NYNRIN, OAS1, OAS2, OAS3, OLFML2B, OXA1L, PADI2, PCSK1,
PCSK6, PEG10, PEG3, PFKL, PHLDA1, PIM1, PKP1, PLAUR, PLEKHB1, PLTP, PNMA2, PPARG, PROM1, PRPF4, PRR5L, PRSS3, PSD3, PVALB, RAB15, RAB25, RAB40B, RANBP9, RBM34, RCN3, RELB,
RGS2, RNASE1, RPRD2, RSAD2, RUNX1, S100A11, S100A14, S100P, SCG2, SCGB2A2, SCRG1, SDC2, SELENOP, SERPINA1, SERPINA5, SFTPB, SH3YL1, SIK1, SIPA1L1, SIRT3, SLA, SLC17A7, SLC24A3, SLC2A3, SLC34A2,
SLC6A14, SLCO2B1, SLN, SLPI, SNAP25, SNX11, SPATS2L, SPIN1, SPINK4, SRPX2, STAB1, SUSD6, TAC1, TACSTD2, TCN1, TENT5A, TFF3, TGFBR3, THBS4, TIMM22, TM4SF1, TNC, TNFAIP6, TPBG, TPM4,
TREM1, TRIM29, TRIM44, TRPM4, TRPS1, TSPYL4, UPK1B, VAMP2, VIL1, VPS37B, VPS4B, VSIG4, VSNL1, VTCN1, WIPI1, XYLT1, ZBTB16, ZBTB43, ZIC1, ZNF331, ZW10
